POLR3B
Homo sapiens, CM4AI KOLF21J CRISPRi Gene Perturbation Atlas, Harmonizome

Up-regulated genes (232):
MROH6, TSPAN6, GSDMA, PARP15, PCDHGA2, SPATS1, MBLAC2, SIL1, CPO, POU3F4, PLAC8, VPS37D, MS4A12, GJA3, NR1D1, TRIM4, ATP6V1H, ATP13A4, IZUMO3, THTPA, GRIA2, SYTL3, AMN, SLC22A8, FSD2,
KMO, COMMD8, OOSP3, TMEM179, HTR1B, TAFA3, LGALS14, SLC5A10, MOCS1, PCDHB10, THEM6, AKT3, ABCB11, OR14K1, H2BC6, SIDT1, FBXO39, MID2, PECAM1, PATL2, MTMR11, CLEC4A, UFM1, MPPED1, NME8,
FKBP6, DND1, TFB1M, NLRP5, GRIN3A, CD6, CFAP144, RAP2B, THAP10, TMED6, OLFML1, KCNAB2, LEF1, VAV1, LOC112694756, HAPSTR2, SLC16A1, ADAM29, EPO, PLET1, UQCRFS1, EBF4, PRSS27, MAPK15, CD28,
PRDM1, DRC3, GALR2, C10orf67, PCDHA8, MUSTN1, HSPA6, NANOS3, SCIN, POTEI, SAPCD1, ZCCHC12, KCNK15, NOTUM, NAT1, ARHGEF19, CALHM2, SH2D1B, LGALS2, INTS6L, RNF112, SHISA3, IRAK1BP1, SLC22A7, BCO1,
OR5AU1, SERPINC1, SERTM2, SERPINE3, APOB, C17orf114, GNLY, CIB2, MCPH1, IGSF23, SP100, TMC3, POF1B, SNTN, SPINK4, NTN5, SLC25A34, RIIAD1, MTTP, TMEM217, BTBD19, LZTR1, TMPRSS11D, MGST3, CCR6,
SCRG1, C11orf16, TMEM9, PPP6R3, CNDP1, AVPR1B, YIPF7, ACP4, SLC25A29, HPX, CD22, TRIM15, SENP3, HSBP1L1, SCN7A, INO80C, DCAF4L1, PNO1, MYOT, SEC22B, PHLDA1, SPACDR, PTGER2, SAMD15, DNAJB11,
SMC1A, TMEM215, RNASE1, RAMP1, PLCD4, ZNF705B, INCA1, SLC26A3, SPMIP10, FAM3D, SLC30A4, FRZB, ABCA10, APOC4, PTGDR2, TEX29, RNASEL, SPDYE21, CD1C, CHCHD2, FMO5, POMC, TAS2R31, PCNA, GPR68,
SPATA21, DEUP1, STAB2, COG8, CACNA1A, PNMA8B, FOXP3, KCNN4, SMIM22, GDF9, SLC9A9, NICOL1, NPR3, ZNRF1, GIMAP4, ERFE, DUSP8, PLN, RTN4RL1, PPIL2, FKBP1C, ADAM12, TRERF1, H2AZ2, SLC5A9,
SOX11, NOXO1, KLHL34, ALK, DDX55, UBE2N, GBX1, ERICH6B, TRDN, SFRP5, C2CD4B, CRLF2, LRRC36, SRC, ZNF25, ANAPC10, FGF20, RPS3A, S100B, RHOB, PITX2, RASL10A, INO80E, MMP10, AP1M1,
DPPA3, LYST, CNTN2, FBP2, GOLGA8N, PACS2, SRGN
